Gene list: MGS649 Human skeletal musc no history diabetes male v female GSE25462
Species: Homo sapiens
Database: Enrichr library SysMyo Muscle Gene Sets
Study: GSE25462
Set type: genes differentially expressed in disease samples or models against controls
Resource: http://sys-myo.rhcloud.com/

Up-regulated or higher (8):
- EIF1AY (eukaryotic translation initiation factor 1A Y-linked)
- RPS4Y1 (ribosomal protein S4 Y-linked 1)
- DDX3Y (DEAD-box helicase 3 Y-linked)
- TXLNGY (taxilin gamma Y-linked (pseudogene))
- TTTY14 (testis expressed transcript, Y-linked 14)
- USP9Y (ubiquitin specific peptidase 9 Y-linked)
- KDM5D (lysine demethylase 5D)
- KRT2 (keratin 2)
